Gene set: CRCGN012_HEPG2_24H:D24
Species: Homo sapiens
Database: Harmonizome dataset Carcinogenome Chemical Perturbation Carcinogenicity Signatures
Description: g-butyrolactone 1.23 um perturbation at 24 h in HEPG2 (Carcinogenome)
Set type: small molecule perturbation
Association: gene-small molecule perturbation associations by differential expression of gene following small molecule perturbation
Measurement: gene expression by L1000 assay

Increased expression (17):
RPP38, PPP1R13B, GSTZ1, NOSIP, GPATCH8, MOK, MAPKAPK5, CSK, IDE, ATP11B, NOL3, HERC6, UBQLN2, PCNA, EXOSC8, ABCC5, MLLT11

Decreased expression (23):
CCNB2, GOLT1B, CNDP2, GNAS, ST6GALNAC2, TSEN2, STUB1, VDAC1, HERPUD1, DHRS7, TOMM34, PRPF4, DDIT4, SLC35H1, PDLIM1, ITGB6, PDCD6, FGFR4, MAP7, SNX11, NOL4, MTMR14, HLA-DMA
